CRCGN014_HEPG2_24H:N02
Homo sapiens, Harmonizome dataset Carcinogenome Chemical Perturbation Carcinogenicity Signatures

diisononyl phthalate 40.0 um perturbation at 24 h in HEPG2 (Carcinogenome)

Set type: small molecule perturbation
Association: gene-small molecule perturbation associations by differential expression of gene following small molecule perturbation
Measurement: gene expression by L1000 assay

Increased expression (25):
E2F2 CBR3 PPARG NUDT9 TIAM1 MAP7 RELB P4HTM GPATCH8 PNKP MLLT11 SNAP25 NOTCH1 HERC6 DDX42 DENND2D JADE2 BACE2 EZH2 CHMP6 HLA-DRA INPP4B DIPK1A SLC27A3 CCNA1

Decreased expression (13):
CCNB1, HSD17B11, DNAJA3, KDM3A, PPP2R3C, ZNF586, TM9SF3, PECR, ST6GALNAC2, PTPRK, HERPUD1, ALPK1, LCMT2
